Set: PLCD3
Species: Homo sapiens
Database: Harmonizome dataset CM4AI KOLF21J CRISPRi Gene Perturbation Atlas
Description: phospholipase C, delta 3. This gene encodes a member of the phospholipase C family, which catalyze the hydrolysis of phosphatidylinositol 4,5-bisphosphate to generate the second messengers diacylglycerol and inositol 1,4,5-trisphosphate (IP3). Diacylglycerol and IP3 mediate a variety of cellular responses to extracellular stimuli by inducing protein kinase C and increasing cytosolic Ca(2+) concentrations. This enzyme localizes to the plasma membrane and requires calcium for activation. Its activity is inhibited by spermine, sphingosine, and several phospholipids. [provided by RefSeq, Jul 2008] (NCBI Entrez Gene Database, 113026)
Set type: gene perturbation
Association: gene-gene perturbation associations by differential expression of gene A following perturbation of gene B
Measurement: gene expression by RNA-seq

Increased expression (223):
PTCRA, NUGGC, PIH1D2, MTMR11, VWA5B2, GRAPL, IL10RA, MYZAP, SLCO1C1, ZCCHC12, CARNS1, SPOCK2, FAM131C, SYCP2, IZUMO3, CSTL1, SMYD1, ADIRF, CATSPER3, SLC28A2, GALNT5, GPT, SERPINB4, ARSH, LOC107986837,
LRRC63, C10orf105, MYLK2, CCNB3, PCDHGB3, KRT23, PKP1, RAC1, HMX3, KREMEN2, PCDHB1, PTPRH, PCDHB7, PDYN, PDE3B, TRIM14, XTBD1, CAMP, PGAM4, UCP1, PTGS1, ANKK1, TMEM82, C8orf74, TMEM89,
TRPV6, NRROS, HBM, CPB1, OR52E8, TBATA, DIO2, CHD5, SIGLEC7, DMRTC1B, DSG4, OR2J2, CX3CR1, CD14, LOC124909439, ZNF728, ST6GALNAC2, GPX5, FRG2C, STX11, SRGN, SLC2A2, IQCF1, RTL1, LRRN4CL,
HAO2, HBG1, LASP1NB, SPATA31F1, LHFPL7, MAJIN, GSTT4, VXN, LORICRIN, TMEM275, SELE, LOC124901872, TMEM212, IL7R, SLFN14, OR4N2, ZNF175, MEP1B, SBK3, LRGUK, SOX1, ZACN, ASB15, SLC6A7, NKX2-4,
NKX2-5, SBSN, PIWIL1, LYLDT1, BHLHA9, OR51B4, TRIM60, TEX101, CLDN5, CLDN2, PTPRE, SCGN, CST5, EMX2, ZSCAN16, CAMK2A, CALHM3, SULT2A1, TRADD, SERINC1, AKNAD1, MRPS15, ENTPD8, UGT2B15, LCN2,
CST7, DKK4, HSD17B13, TNF, KLHL6, OR2M3, TRIM7, ANKRD60, UBE3B, DUOX2, PPP1R14C, CYP26B1, DCN, CYP2D6, RBBP8NL, ERVV-2, RAB6C, GPR146, IL25, KIDINS220, FKBP1C, SRD5A2, MOG, TAGAP, KLK2,
SIRPG, ZC3H11D, UTS2R, GALNTL5, C8G, B4GALNT2, B4GALNT1, PRSS37, ZIM2, SLC36A2, WFDC11, NUTM2A, IL23R, SCN3A, POTEC, NLRP8, DCSTAMP, DHRS9, CLCA2, GCM1, COL5A1, ANXA2R, MMP15, LPO, NPR3,
PASD1, CLEC2B, DBH, VEGFA, KIAA1755, CYP4A22, CEACAM16, FNDC9, DNAJB13, AGR3, ZSCAN4, STEAP4, RBMXL2, RGSL1, PDCD5, PRPF4, OR13A1, C5AR2, EXOSC4, TBC1D21, DNAJC22, PCDH7, CORO1A, SSBP4, RRP12,
FMN1, MZT2A, ZNF576, NWD2, CD163L1, ARFRP1, EFCAB10, RPL26, ZNF85, ISOC1, NRDE2, HECTD1, NSUN2, DMD, ZNF337, COX4I1, WDR36, EBNA1BP2, CTTNBP2NL, DPH7, TCP1, POP4, CHCHD2

Decreased expression (94):
- CKM (creatine kinase, M-type)
- ECI2 (enoyl-CoA delta isomerase 2)
- NR1I2 (nuclear receptor subfamily 1 group I member 2)
- SIAH3 (siah E3 ubiquitin protein ligase family member 3)
- UBAP2L (ubiquitin associated protein 2 like)
- GPR83 (G protein-coupled receptor 83)
- MIA2 (MIA SH3 domain ER export factor 2)
- RASGRF2 (Ras protein specific guanine nucleotide releasing factor 2)
- KCNIP3 (potassium voltage-gated channel interacting protein 3)
- ZNF324B (zinc finger protein 324B)
- RAB23 (RAB23, member RAS oncogene family)
- S100A1 (S100 calcium binding protein A1)
- TWIST1 (twist family bHLH transcription factor 1)
- CST3 (cystatin C)
- PRRT4 (proline rich transmembrane protein 4)
- GLIPR1L2 (GLIPR1 like 2)
- ASGR2 (asialoglycoprotein receptor 2)
- MYH13 (myosin heavy chain 13)
- C11orf86 (chromosome 11 open reading frame 86)
- LBHD1 (LBH domain containing 1)
- UPK3A (uroplakin 3A)
- ATP13A4 (ATPase 13A4)
- HPCAL4 (hippocalcin like 4)
- PTPRU (protein tyrosine phosphatase receptor type U)
- SERPINE1 (serpin family E member 1)
- PACS2 (phosphofurin acidic cluster sorting protein 2)
- ARL5B (ARF like GTPase 5B)
- BAAT (bile acid-CoA:amino acid N-acyltransferase)
- PAX3 (paired box 3)
- OR2AT4 (olfactory receptor family 2 subfamily AT member 4)
- ADAD2 (adenosine deaminase domain containing 2)
- TAL2 (TAL bHLH transcription factor 2)
- ACADL (acyl-CoA dehydrogenase long chain)
- R3HDML (R3H domain containing like)
- RANBP10 (RAN binding protein 10)
- PRRC2A (proline rich coiled-coil 2A)
- C2orf72 (chromosome 2 open reading frame 72)
- TPRA1 (transmembrane protein adipocyte associated 1)
- KCTD21 (potassium channel tetramerization domain containing 21)
- HSCB (HscB mitochondrial iron-sulfur cluster cochaperone)
- KNL1 (kinetochore scaffold 1)
- CHRNA1 (cholinergic receptor nicotinic alpha 1 subunit)
- HERC5 (HECT and RLD domain containing E3 ubiquitin protein ligase 5)
- TMEM269 (transmembrane protein 269)
- SMIM31 (small integral membrane protein 31)
- PBLD (phenazine biosynthesis like protein domain containing)
- ACSS1 (acyl-CoA synthetase short chain family member 1)
- DRC1 (dynein regulatory complex subunit 1)
- MYH3 (myosin heavy chain 3)
- APOBEC3B (apolipoprotein B mRNA editing enzyme catalytic subunit 3B)
- CNTF (ciliary neurotrophic factor)
- AHSG (alpha 2-HS glycoprotein)
- ANGPTL3 (angiopoietin like 3)
- MSANTD1 (Myb/SANT DNA binding domain containing 1)
- LRIG1 (leucine rich repeats and immunoglobulin like domains 1)
- ASB4 (ankyrin repeat and SOCS box containing 4)
- CD86 (CD86 molecule)
- TMEM86A (transmembrane protein 86A)
- OR14A16 (olfactory receptor family 14 subfamily A member 16)
- AKTIP (AKT interacting protein)
- TRHR (thyrotropin releasing hormone receptor)
- TSN (translin)
- ADGRF3 (adhesion G protein-coupled receptor F3)
- VAPA (VAMP associated protein A)
- GJC3 (gap junction protein gamma 3)
- CENPP (centromere protein P)
- PACS1 (phosphofurin acidic cluster sorting protein 1)
- REEP1 (receptor accessory protein 1)
- HSPA12B (heat shock protein family A (Hsp70) member 12B)
- FBXO41 (F-box protein 41)
- NT5C (5', 3'-nucleotidase, cytosolic)
- EIF2S2 (eukaryotic translation initiation factor 2 subunit beta)
- ANGPT2 (angiopoietin 2)
- MAP3K15 (mitogen-activated protein kinase kinase kinase 15)
- CACNA1D (calcium voltage-gated channel subunit alpha1 D)
- OR4D1 (olfactory receptor family 4 subfamily D member 1)
- CPAP (centrosome assembly and centriole elongation protein)
- DVL3 (dishevelled segment polarity protein 3)
- INTS14 (integrator complex subunit 14)
- NUDT9 (nudix hydrolase 9)
- PES1 (pescadillo ribosomal biogenesis factor 1)
- MICB (MHC class I polypeptide-related sequence B)
- CD9 (CD9 molecule)
- RNLS (renalase, FAD dependent amine oxidase)
- NPY5R (neuropeptide Y receptor Y5)
- WDR1 (WD repeat domain 1)
- IL17RD (interleukin 17 receptor D)
- CDX4 (caudal type homeobox 4)
- SDC2 (syndecan 2)
- RASSF3 (Ras association domain family member 3)
- FTO (FTO alpha-ketoglutarate dependent dioxygenase)
- TSLP (thymic stromal lymphopoietin)
- PTK6 (protein tyrosine kinase 6)
- VWF (von Willebrand factor)
